CPC009 MCF7 24H-sb 205607-10.0
Homo sapiens, Enrichr library LINCS L1000 Chem Pert

Set type: genes differentially expressed after treatment with a drug or compound
Resource: https://clue.io/

Up-regulated or higher (67):
TCF3 ISG20 ATP6V1E1 IL6ST KLK10 SERPINA6 APOBEC3A MAP3K11 ABCA4 OR1D2 IFT122 ALDH1A3 KCNS3 ASAP2 TCF20 ACSF2 OTOF IFT20 KIR2DL2 PTPRO APOBEC3B CLCN3 EPS8 ITGA6 PUM3
CRB1 UBR7 NTS NPHS1 CYP1A2 PACC1 DAPK1 REEP4 APEH RAB11B AURKA PPID KCNJ9 KLRD1 MRPL15 ACTL7A LSM12 NPHS2 OGFOD1 NCKAP1 ART3 DPF2 VAMP2 FOXM1 ADCK2
ITGA5 TESK1 KDR MBNL1 IDI1 ARHGAP19 ADCYAP1 ARHGAP35 PPIC RANBP2 ZNF33B TPI1 MGRN1 NUCB1 CACNA1A INHBE TDRD3

Down-regulated or lower (133):
ADGRG3, CPOX, DBR1, TPD52L2, ANXA11, ATP2C1, CEBPE, PGRMC1, HLF, EXTL1, SLC25A14, RALA, A2M, DBP, CIRBP, CLUL1, MNAT1, FN1, CSTF1, RBM15B, SEC22B, AGL, CCL18, EBF2, DNPH1,
CD207, CGGBP1, DICER1, EXOC6B, SMARCA4, CTNND1, DHRS2, ARRB2, CCDC33, DAB2, HBS1L, ACE2, BECN1, AGFG2, COG7, TSPAN6, EPB41L1, DLEC1, GATA4, GRM2, H4C4, ADRB2, EBP, DCPS, PIN1,
CASP3, DCAF15, FUBP1, PCMT1, CCHCR1, LIN7A, INTS15, BLVRA, INPP1, AASDHPPT, CLCN7, EIF5A, FST, FNDC3A, TFDP1, ADSS2, NSUN6, ANKRD40, CXCR3, DDX19A, ACRV1, A4GALT, KHDC4, CEP135, CYB561,
UBE3C, IL1R1, PYGL, CCDC40, LSR, CDK19, DOCK6, ADM, EI24, ZNF586, CSNK1D, FAM215A, KNOP1, CEP112, STX4, GFI1B, ERAP1, APC2, BACE2, CREB3L1, ABCA3, DFFB, BMAL1, BCLAF1, ATG9A,
CADM4, CEP83, DDAH2, COASY, OXA1L, ADAM5, HLA-DRA, AFG3L2, IL22RA1, CREBZF, HMGCR, METRN, DSCR4, WASHC4, SGCB, FEZ2, HLTF, PSME2, EPS8L3, ANK1, HADHB, CASP2, ALOXE3, MRPS16, FASTKD2,
CSGALNACT2, CHD3, FBXL15, RXYLT1, HMGCS1, STX1A, ARHGEF18, CD7
